Organism: Homo sapiens
Source: Harmonizome dataset Tahoe Therapeutics Tahoe 100M Perturbation Atlas
Set type: drug perturbation
Association: gene-drug perturbation associations by differential expression of gene following drug perturbation
Measurement: gene expression by RNA-seq

Increased expression (100):
- NLGN1 (neuroligin 1)
- PCLO (piccolo presynaptic cytomatrix protein)
- NRXN3 (neurexin 3)
- WWOX (WW domain containing oxidoreductase)
- FNDC3B (fibronectin type III domain containing 3B)
- XPO1 (exportin 1)
- LRMDA (leucine rich melanocyte differentiation associated)
- PCDH9 (protocadherin 9)
- HSP90AB1 (heat shock protein 90 alpha family class B member 1)
- NEGR1 (neuronal growth regulator 1)
- BCAS3 (BCAS3 microtubule associated cell migration factor)
- LGALS12 (galectin 12)
- VMP1 (vacuole membrane protein 1)
- IMMP2L (inner mitochondrial membrane peptidase subunit 2)
- ARL15 (ARF like GTPase 15)
- NFAT5 (nuclear factor of activated T cells 5)
- MACROD2 (mono-ADP ribosylhydrolase 2)
- DSCAM (DS cell adhesion molecule)
- PDK4 (pyruvate dehydrogenase kinase 4)
- YAP1 (Yes1 associated transcriptional regulator)
- ARID1B (AT-rich interaction domain 1B)
- MDM2 (MDM2 proto-oncogene)
- JMJD1C (jumonji domain containing 1C)
- ARRDC3 (arrestin domain containing 3)
- CCSER1 (coiled-coil serine rich protein 1)
- RERE (arginine-glutamic acid dipeptide repeats)
- FHIT (fragile histidine triad diadenosine triphosphatase)
- OGA (O-GlcNAcase)
- SLC2A3 (solute carrier family 2 member 3)
- ANK2 (ankyrin 2)
- POLR2A (RNA polymerase II subunit A)
- PCBP2 (poly(rC) binding protein 2)
- CCNL1 (cyclin L1)
- CRISPLD1 (cysteine rich secretory protein LCCL domain containing 1)
- TBC1D5 (TBC1 domain family member 5)
- CAMKMT (calmodulin-lysine N-methyltransferase)
- SCD (stearoyl-CoA desaturase)
- ANKS1B (ankyrin repeat and sterile alpha motif domain containing 1B)
- LPP (LIM domain containing preferred translocation partner in lipoma)
- P4HA1 (prolyl 4-hydroxylase subunit alpha 1)
- MBD5 (methyl-CpG binding domain protein 5)
- PRKCE (protein kinase C epsilon)
- DENND5A (DENN domain containing 5A)
- RNF150 (ring finger protein 150)
- INTS6 (integrator complex subunit 6)
- MYOM1 (myomesin 1)
- ANKRD17 (ankyrin repeat domain 17)
- DLGAP1 (DLG associated protein 1)
- RPS6 (ribosomal protein S6)
- PITPNC1 (phosphatidylinositol transfer protein cytoplasmic 1)
- BRD2 (bromodomain containing 2)
- BCL6 (BCL6 transcription repressor)
- ZSWIM6 (zinc finger SWIM-type containing 6)
- RTN4 (reticulon 4)
- FXR1 (FMR1 autosomal homolog 1)
- DIP2B (DIP2 acetate--CoA ligase B (putative))
- RPS12 (ribosomal protein S12)
- GPHN (gephyrin)
- PREPL (prolyl endopeptidase like)
- ALCAM (activated leukocyte cell adhesion molecule)
- ERC1 (ELKS/RAB6-interacting/CAST family member 1)
- SAMD4A (sterile alpha motif domain containing 4A)
- FLNA (filamin A)
- APLP2 (amyloid beta precursor like protein 2)
- SUMF1 (sulfatase modifying factor 1)
- ITGA2 (integrin subunit alpha 2)
- MAML3 (mastermind like transcriptional coactivator 3)
- EEF1G (eukaryotic translation elongation factor 1 gamma)
- USP53 (ubiquitin specific peptidase 53)
- EEF1A1 (eukaryotic translation elongation factor 1 alpha 1)
- CCNG2 (cyclin G2)
- KIDINS220 (kinase D interacting substrate 220)
- EPS8 (EGFR pathway substrate 8, signaling adaptor)
- KMT2E (lysine methyltransferase 2E (inactive))
- HSPA4L (heat shock protein family A (Hsp70) member 4 like)
- PARD3B (par-3 family cell polarity regulator beta)
- PHC3 (polyhomeotic homolog 3)
- TPM3 (tropomyosin 3)
- HUWE1 (HECT, UBA and WWE domain containing E3 ubiquitin protein ligase 1)
- MYOF (myoferlin)
- CPOX (coproporphyrinogen oxidase)
- SLC25A21 (solute carrier family 25 member 21)
- PRELID2 (PRELI domain containing 2)
- MYO10 (myosin X)
- NGFR (nerve growth factor receptor)
- AKAP9 (A-kinase anchoring protein 9)
- RBMS3 (RNA binding motif single stranded interacting protein 3)
- PHLDB2 (pleckstrin homology like domain family B member 2)
- L3MBTL4 (L3MBTL histone methyl-lysine binding protein 4)
- HELZ (helicase with zinc finger)
- TIMP2 (TIMP metallopeptidase inhibitor 2)
- RABGAP1L (RAB GTPase activating protein 1 like)
- PPFIBP1 (PPFIB scaffold protein 1)
- SRSF11 (serine and arginine rich splicing factor 11)
- PHACTR4 (phosphatase and actin regulator 4)
- ATF7IP2 (activating transcription factor 7 interacting protein 2)
- FAT1 (FAT atypical cadherin 1)
- NDUFV2 (NADH:ubiquinone oxidoreductase core subunit V2)
- EPHA5 (EPH receptor A5)
- TIPARP (TCDD inducible poly(ADP-ribose) polymerase)

Decreased expression (100):
SEMA3A, MMP12, STARD4, GAPDH, CLDN1, PCDH7, SERPINB2, LMO7, VIM, DPYD, ERBB4, HSPA5, BIRC3, MYL12B, SMURF2, ERRFI1, DLC1, CELF2, ZBTB20, BCHE, PRKDC, TOP2A, DST, ROBO2, IFIH1,
KIF5B, RAD21, ADGRG6, AHNAK, ECT2, SLC38A2, HMGA2, CENPF, MKI67, TXNRD1, SMC4, H1-0, ALDH1A1, TENM3, KPNB1, ARL6IP1, NCAPD2, TMSB10, NR5A2, MTAP, HNRNPA2B1, HSP90B1, TAS2R14, NAP1L1, TM4SF1,
SNCA, PTGES3, MAP1B, ELP4, NPM1, MARCHF6, SRGAP1, PGK1, CALM2, CARD16, EHBP1, BIRC6, TMEM123, CENPE, TUBB, LARS1, GJA1, ITGB1, YES1, SMCHD1, TRIO, VCL, HNRNPU, BIRC2, NEBL,
ADIPOR2, LOC112694756, CCT5, CCT6A, ACTG1, MYPN, DCBLD2, MAP4, MTHFD2, ITGBL1, RASAL2, CSE1L, HDLBP, ZNF217, ACTR2, WDR43, ATP5F1B, RSL1D1, NAV3, TMEM131, GARS1, VTI1A, NEK7, ANXA1, UBE2K

Gene set: Selinexor _A-427
Selinexor perturbation in A-427 cell line (Tahoe Therapeutics)
